Silenced gene: STARD7
Species: Homo sapiens
Database: CM4AI KOLF21J CRISPRi Gene Perturbation Atlas, Harmonizome

Up-regulated genes (231):
ABAT, ABCG4, ACAD10, ADAM20, ADAMTSL5, ADGRF4, ADRB1, AGBL4, AHSG, AKR7L, ALDH1L1, ANKRD34A, ANKRD53, ANKRD61, ARHGAP32, ASB12, ASCL2, ASMT, ATG14, ATOH7, ATP1A4, AZU1, BCAS1, BEX4, BHMT2,
BMP2, C10orf67, C1QL1, C1QTNF9B, C22orf42, C2orf72, CA5A, CABCOCO1, CALHM3, CBFA2T3, CCDC170, CCDC50, CCDC82, CCR8, CD22, CD52, CFAP184, CFAP97D1, CFP, CHD8, CLIC2, CLXN, CNR2, COXFA4L2, CPEB2,
CSF1, CTSF, CTXND1, CYP17A1, CYP24A1, CYP2A6, DCAF12L1, DCAF4L1, DDX47, DNAI2, DNASE1L1, DOK2, DPYSL4, DRC5, EFR3A, EIF2AK1, ELFN2, ELL3, ELP2, ENO3, ENPP6, ENTPD8, EQTN, EXOC1L, F10,
FAM153A, FAM163A, FAM209A, FAM216B, FAM90A24, FBXL8, FITM1, FMO2, FPR3, FXYD3, FZD9, GATA6, GCGR, GCM2, GJA5, GMPPB, GNGT2, GNRH1, GPD1, GPR137B, GPRASP3, H3C13, HAMP, HBZ, HES4,
HNRNPUL2, HRCT1, HSD17B13, IL21R, IRX4, JAK1, JOSD2, KCNJ1, KCNK4, KIZ, KLF17, KLHL41, LAMA2, LAMB3, LGALS4, LILRB3, LIMS3, LOC124903233, LRRC61, LRRC72, LTF, LTK, LYLDT1, LYNX1, LYPD5,
MAGI3, MARK3, MMP3, MMRN2, MNX1, MYH7B, MYO3B, NAT16, NDRG2, NGLY1, NOTUM, NOX1, NPW, NR5A1, NRGN, NTSR1, NUTM1, ODAD4, OPRK1, OR10A5, OR10AG1, OR4D9, OR52A5, OSBPL6, P2RX1,
PADI6, PARP15, PAX5, PCDHB12, PCDHGA11, PDIA4, PEAK1, PGBDF, PGLYRP1, PHACTR2, PKN1, PKN2, PLAAT3, PLAAT4, PLEKHG7, PLN, POFUT4, POMC, PRB1, PRL, PRR35, PRR4, PRRT2, PRSS57, PTGER1,
PTP4A1, PTPRC, PTPRZ1, QNG1, RABGGTA, RALGAPB, RASA4B, RASGRF1, RERGL, RHBDF2, RHCG, ROCK1, RTKN, SCGB3A1, SERTM2, SHD, SHISA8, SLC22A13, SLC25A44, SLC2A2, SLC45A2, SLC51B, SLC7A9, SMNDC1, SPATS1,
SRGN, SRL, STARD4, STEAP4, STING1, SYN2, TAF9B, TAS2R1, TAS2R31, TCEA3, TENT5C, TIE1, TIMD4, TM6SF1, TMED7, TMPPE, TNFAIP6, TRMT61B, TSNARE1, TTC16, UBR3, UROC1, UVRAG, VCPIP1, VPS4B,
VRK2, WDFY4, XPO7, ZNF483, ZNF492, ZNF503
